Organism: Homo sapiens
Source: Enrichr library LINCS L1000 Chem Pert
Set type: genes differentially expressed after treatment with a drug or compound
Resource: https://clue.io/

Up-regulated or higher (25):
- ADIPOQ (adiponectin, C1Q and collagen domain containing)
- ADM (adrenomedullin)
- CA12 (carbonic anhydrase 12)
- CCNG2 (cyclin G2)
- CHI3L1 (chitinase 3 like 1)
- CXCL14 (C-X-C motif chemokine ligand 14)
- FABP4 (fatty acid binding protein 4)
- FADS1 (fatty acid desaturase 1)
- GUSBP3 (GUSB pseudogene 3)
- HOOK2 (hook microtubule tethering protein 2)
- HSPA2 (heat shock protein family A (Hsp70) member 2)
- ITGA6 (integrin subunit alpha 6)
- KLHL24 (kelch like family member 24)
- MAOA (monoamine oxidase A)
- NPDC1 (neural proliferation, differentiation and control 1)
- NRIP1 (nuclear receptor interacting protein 1)
- PDCD4 (programmed cell death 4)
- PLIN1 (perilipin 1)
- RFX5 (regulatory factor X5)
- RPS4Y1 (ribosomal protein S4 Y-linked 1)
- SATB1 (SATB homeobox 1)
- SCD (stearoyl-CoA desaturase)
- SCUBE2 (signal peptide, CUB domain and EGF like domain containing 2)
- SPON2 (spondin 2)
- UGCG (UDP-glucose ceramide glucosyltransferase)

Down-regulated or lower (13):
BRCA1 BST2 CDC25A CLU PAK1 PDGFC RANBP1 RRM2 SERPINA1 SNAP25 TMEM47 TNFRSF21 TUBB6

Gene set: LJP005 MCF7 24H-YM-201636-3.33
